# PITPNC1

Organism: Homo sapiens
Source: CM4AI KOLF21J CRISPRi Gene Perturbation Atlas, Harmonizome

Up-regulated genes (231):
AMOT, ABI3, NOTCH2NLB, FSHR, NDST4, ITGB3, KCNJ14, AKR1C2, AADAT, CKM, C8orf89, TRHR, CCDC154, SPMIP1, MINK1, PCDHA13, KRT15, EFCC1, STRIT1, GJB3, CHSY3, CEACAM8, SCRT1, CATSPERZ, HMGXB3,
COL9A2, KY, LTK, PCK1, CLDN2, SKOR2, TMPRSS6, CAPSL, MUSTN1, TEX53, IMPDH1, SVEP1, AMDHD1, SLC15A5, TYRP1, DNAJC5G, MMRN2, NRTN, SLC26A6, RABEP1, VPS18, RASL10A, ANKRD40CL, CARD16, GRIN1,
DAND5, MYADML2, BAHCC1, SLC38A1, HLA-DQA1, C19orf67, SLC16A1, NR1H4, FERRY3, S100A14, MTMR1, FARP1, RTCA, TBC1D3I, IL18R1, WDR64, EDDM3A, CD160, LTB, LRCH2, DPY19L4, PGBDF, PCDHB1, NDUFB10, CEACAM20,
LCNL1, GPR149, CCP110, HORMAD1, PPP1R13B, ITIH5, IFIT2, FMOD, SERPINF1, PTGDR2, IL33, GINS2, TMEM185A, FCAR, FBXO30, REELD1, DMTN, PPP1R14C, LEMD2, RTP3, ZFP37, CENPL, TRIM8, NRSN1, C7orf33,
ARMC12, CDH15, SLC6A4, CAMK4, PNPLA1, MIA, CTXN2, SEC14L4, GPBAR1, GOLGA6A, ESPNL, FAM240A, PTPRE, H2BK1, CCDC88C, SLC6A20, CTAGE4, FITM2, AOC1, CLEC1A, MAGED4B, PMP2, TTC16, ZNRF3, SPX,
ZBTB5, BTBD1, GNB4, SIMC1, CRKL, AADACL4, LIPN, SSTR3, CXCL11, POLR3D, C11orf91, PARP10, DBF4B, CD8B, TSPAN1, SLC50A1, PARP12, HBG2, JOSD2, CERCAM, FSTL3, TAS1R3, C11orf86, TSPYL2, SMIM45,
HEATR1, DCAF5, NAT16, CLDN22, RLBP1, B3GALT9, PDE1B, ATRN, IGLON5, TEX19, LRP2, PCDHA11, ANO10, PAX7, TMEM275, C22orf42, DLL3, ASIC4, OC90, ITIH6, AMN, TDRD9, GOLGA8B, TMEM254, NEUROG3,
RFX6, ALOX15, CNTF, REV3L, CLDN14, FRG2C, SETSIP, DEPP1, NPPA, FAM228A, CDKN2B, ACKR1, HRG, ASTL, MYO1B, LRRC32, GRM2, RMI2, DRD2, F2, GJB1, OR13A1, ARL4C, FRRS1L, EXOC3L4,
MBOAT4, PNLDC1, IGF2BP1, MCEMP1, CHRNA1, TRPV6, PALD1, CMTM5, AP3M2, C1orf105, MYH15, CD86, SYCE2, TJP2, INSM1, RIIAD1, MORN5, IL2RA, GDF10, VCX3A, PSG7, TTLL8, ATP5ME, SPI1, CPHXL2,
PDZRN4, PAGE4, CCDC187, FSTL1, DYNAP, BTBD19
